Organism: Homo sapiens
Source: Harmonizome dataset NIBR DRUG-seq U2OS MoA Box Gene Expression Profiles
Set type: drug perturbation
Association: gene-drug perturbation associations by differential expression of gene following drug perturbation
Measurement: gene expression by RNA-seq

Increased expression (2):
PPP4C, TIMM44

Decreased expression (1):
- MAGED1 (MAGE family member D1)

Gene set: AD-10-ZS64_0.1uM
Dose=0.1uM, Ivabradine (Novartis, 132999)
Link: https://pubchem.ncbi.nlm.nih.gov/compound/132999
